# P2RX5

Organism: Homo sapiens
Source: CM4AI KOLF21J CRISPRi Gene Perturbation Atlas, Harmonizome

Up-regulated genes (219):
ACTL10, ADGRG7, AHSG, AKR7L, ALDOB, ANXA10, APOL2, AQP6, ASB11, ASB15, BGLAP, BLOC1S5, BMP8A, C13orf46, C2CD4A, C5orf58, C9orf152, CA6, CARD9, CASZ1, CATSPERD, CBY2, CCDC88C, CD300LF, CD8A,
CDH16, CDKN2A, CELF3, CEP41, CFAP276, CLEC14A, CLNK, CORO6, COX6A2, CPHXL, CRYGA, CST4, CTXND2, CYP17A1, CYP4F12, DACH2, DEPP1, DNAAF6, DNAH8, DNAJB13, DNASE1L2, DUXB, ESRRB, FABP12, FABP9,
FAM3D, FAM81B, FAM9B, FANCI, FBXL15, FBXO39, FGF6, FGFBP2, FOXN4, FUT6, FYB1, GAS2L2, GAST, GFI1, GH2, GJB1, GJB7, GLIS1, GMDS, GNA15, GPR12, GPR33, GPR35, GPR75, GPRC6A,
GRIA2, GRIK1, GRXCR1, H2BC14, H3C14, HBA2, HEMK1, IFI27L1, IFT172, IFT54, IL22RA1, ILDR1, ING2, IRX1, ITIH2, KCNC2, KCNK16, KIF1C, KMO, KPNA4, LCN9, LGI1, LIG1, LIX1, LMNTD1,
LY96, MAB21L2, MAP3K7CL, MAP4K2, MED25, MLC1, MMP10, MMP20, MRFAP1, MUCL3, MYL3, MYO1D, MYOZ2, NAT16, NCR3, NDUFA10, NEU4, NHERF4, NKX2-4, NPFF, NRN1, NUPR1, ODAD2, OPRM1, OR13H1,
OR52N4, P2RY13, PAFAH1B1, PAX2, PCDHGA7, PDCD1, PDZD9, PELI3, PFDN1, PFN1, PLA1A, POLR2I, PPP1R3A, PRKCQ, PRPF31, PRPF38A, PSIP1, PSMD13, PSMG4, PTP4A1, PXT1, RAB31, RAD54L2, RERE, RFPL4B,
RGPD3, RNF128, RNF151, RS1, RSPH4A, RTBDN, RXYLT1, SCGB3A1, SERPINB3, SFXN3, SH2D6, SLC26A1, SLC26A9, SLC35G5, SLC37A2, SLC7A4, SMIM17, SMPX, SNTN, SOX18, SP140, SP7, SPDYE4, SPINK14, SPMAP2,
SPMIP10, SPNS1, SPPL2A, SUPT20HL2, TBX1, TDRD6, TERB1, TEX12, THBD, TIFA, TIMD4, TIPE2, TMEM132D, TMEM235, TMEM263, TMEM52B, TMPRSS7, TNFRSF8, TOX2, TPSD1, TPTE, TRIM41, TRIM60, TRIM74, TRPV2,
TSKS, TSPAN32, TTC16, TTC31, UBE2I, ULK2, UNC45B, USP17L2, VASP, WDR64, WFDC10A, WFDC6, WT1, XCL1, XKR5, ZNF396, ZNF726, ZNF843, ZNF879
